Organism: Homo sapiens
Source: Harmonizome dataset CM4AI KOLF21J CRISPRi Gene Perturbation Atlas
Set type: gene perturbation
Association: gene-gene perturbation associations by differential expression of gene A following perturbation of gene B
Measurement: gene expression by RNA-seq

Increased expression (204):
CCDC170, ZNF441, APOBEC3H, LMNTD1, CDH17, SPDYE11, ZNF750, CFHR3, FAM228A, DAND5, VCX3A, EGR2, UTS2, LILRA6, LY86, MAP1LC3C, CIBAR2, TEX55, MYOZ2, TPPP, UGT1A1, ITIH2, CELA3B, LDHC, CFAP65,
WNK4, FABP1, MUC5B, C8orf48, DSG3, PCDHGB3, PGBDF, TRIM15, ZEB2, GLUD2, ZNF467, PCDHB8, TNFSF10, RNASE6, SGCA, LOC124906892, SLC22A9, BTBD16, MPO, BFSP2, OXT, MUC22, CCDC38, NOTUM, PTGFR,
GIMAP4, TAL2, NPC1L1, PRELP, HCRTR1, ZNF705B, SAG, ELOVL3, HTRA4, MCHR1, MT3, ALPG, TTLL13, SLURP2, DEPP1, GARIN1A, CFAP97D1, CATSPERZ, CBY2, CLEC20A, REELD1, MOV10L1, ROPN1, CD19, OR52H1,
GPR52, MS4A4A, NKAPL, NAPSA, TBX4, TSSK4, SLCO1B3, RLBP1, SLC35D3, DTHD1, TFEC, KLRF1, CCR1, FMR1NB, DPEP2NB, ASCL1, PDK4, PCDHGA4, GABRR1, HOXD3, KLHL41, FAM163A, NANOGNB, VNN2, ARR3,
THTPA, GP5, RGS13, CT55, ASAP3, ARHGAP20, FNDC8, TP53AIP1, ZNF366, PCDHGA3, ALOXE3, ZCCHC12, SMPD3, WNT6, LAMB4, HPGDS, CASQ1, KCNA5, EFCC1, PSG6, CTRB1, LHX5, CRHBP, NT5DC4, FATE1,
SERPINB2, CALR3, KLK4, EGR4, CLEC7A, RNF148, PPP1R3G, NUTM2F, PPEF2, SDSL, PADI1, NPAS4, GREM1, GLT6D1, ITPKA, TEX36, DBX2, XCR1, GALNT5, SMYD1, ANKRD33, ERICH6, TSNAXIP1, TCL1A, COLGALT1,
CDV3, CYP27A1, CCDC83, DCTN5, PVR, NR2C1, LIN28A, ABL2, XBP1, RNF214, BLACAT1, POLR1D, GFOD1, SPINK6, MEIS1, AVP, IRAK4, RPUSD4, ARL5C, ACAA2, PIK3C2A, LEKR1, WNT4, ABI3, KHDRBS2,
GNA13, AGRN, DIS3, RNF212B, FOXN4, LANCL3, PHETA1, ADNP2, UPF3A, VAMP7, TENM3, BTG2, DHODH, CBX7, RNASE1, SPTSSB, B4GALNT4, SIKE1, ZNF677, R3HCC1L, RNF20, MRPS9, SERPINB8, TSPAN16, HYAL1,
METTL16, MPPED2, MCM8, ANKRA2

Decreased expression (109):
- SH2D4B (SH2 domain containing 4B)
- DUSP26 (dual specificity phosphatase 26)
- PRRX1 (paired related homeobox 1)
- PCDHGA7 (protocadherin gamma subfamily A, 7)
- CELA2B (chymotrypsin like elastase 2B)
- COX7A1 (cytochrome c oxidase subunit 7A1)
- HAS1 (hyaluronan synthase 1)
- TSR3 (TSR3 ribosome maturation factor)
- CCNB3 (cyclin B3)
- LCP2 (lymphocyte cytosolic protein 2)
- HCRTR2 (hypocretin receptor 2)
- ABCA13 (ATP binding cassette subfamily A member 13)
- CARD9 (caspase recruitment domain family member 9)
- IER5L (immediate early response 5 like)
- THRSP (thyroid hormone responsive)
- TMEM86A (transmembrane protein 86A)
- GNGT2 (G protein subunit gamma transducin 2)
- SLC25A45 (solute carrier family 25 member 45)
- SAMD11 (sterile alpha motif domain containing 11)
- B3GNT8 (UDP-GlcNAc:betaGal beta-1,3-N-acetylglucosaminyltransferase 8)
- TMIE (transmembrane inner ear)
- RRAD (RRAD, Ras related glycolysis inhibitor and calcium channel regulator)
- NDRG1 (N-myc downstream regulated 1)
- SLC6A18 (solute carrier family 6 member 18)
- INHBE (inhibin subunit beta E)
- CXCL16 (C-X-C motif chemokine ligand 16)
- BNC1 (basonuclin zinc finger protein 1)
- KLHL6 (kelch like family member 6)
- SLC17A8 (solute carrier family 17 member 8)
- TF (transferrin)
- SMIM17 (small integral membrane protein 17)
- LYPD5 (LY6/PLAUR domain containing 5)
- SIDT1 (SID1 transmembrane family member 1)
- SLC6A12 (solute carrier family 6 member 12)
- ALKAL1 (ALK and LTK ligand 1)
- VMO1 (vitelline membrane outer layer 1 homolog)
- TMEM139 (transmembrane protein 139)
- BTNL2 (butyrophilin like 2)
- MATCAP2 (microtubule associated tyrosine carboxypeptidase 2)
- CYP4Z1 (cytochrome P450 family 4 subfamily Z member 1)
- RABGGTA (Rab geranylgeranyltransferase subunit alpha)
- ANKFN1 (ankyrin repeat and fibronectin type III domain containing 1)
- ZEB1 (zinc finger E-box binding homeobox 1)
- NCR3LG1 (natural killer cell cytotoxicity receptor 3 ligand 1)
- WDR46 (WD repeat domain 46)
- PARP4 (poly(ADP-ribose) polymerase family member 4)
- METTL24 (methyltransferase like 24)
- C5orf34 (chromosome 5 open reading frame 34)
- ODAD4 (outer dynein arm docking complex subunit 4)
- SLC16A7 (solute carrier family 16 member 7)
- CHMP3 (charged multivesicular body protein 3)
- ZNF732 (zinc finger protein 732)
- ZSCAN9 (zinc finger and SCAN domain containing 9)
- PTCHD1 (patched domain containing 1)
- SLC30A3 (solute carrier family 30 member 3)
- TIMM29 (translocase of inner mitochondrial membrane 29)
- NAV2 (neuron navigator 2)
- CFAP97 (cilia and flagella associated protein 97)
- RSPH1 (radial spoke head component 1)
- CSPG5 (chondroitin sulfate proteoglycan 5)
- LAIR1 (leukocyte associated immunoglobulin like receptor 1)
- NUTM2G (NUT family member 2G)
- SEPTIN10 (septin 10)
- MMP19 (matrix metallopeptidase 19)
- CCDC63 (coiled-coil domain containing 63)
- KIF1A (kinesin family member 1A)
- DUSP6 (dual specificity phosphatase 6)
- RASGEF1C (RasGEF domain family member 1C)
- MMP15 (matrix metallopeptidase 15)
- MTHFD1L (methylenetetrahydrofolate dehydrogenase (NADP+ dependent) 1 like)
- DLEU7 (deleted in lymphocytic leukemia 7)
- PKP2 (plakophilin 2)
- FARSB (phenylalanyl-tRNA synthetase subunit beta)
- CYP3A7 (cytochrome P450 family 3 subfamily A member 7)
- TNPO3 (transportin 3)
- IL17C (interleukin 17C)
- LYPD3 (LY6/PLAUR domain containing 3)
- KCNG3 (potassium voltage-gated channel modifier subfamily G member 3)
- USP3 (ubiquitin specific peptidase 3)
- SIPA1L2 (signal induced proliferation associated 1 like 2)
- KANSL1 (KAT8 regulatory NSL complex subunit 1)
- EFHB (EF-hand domain family member B)
- LAMP5 (lysosome associated membrane protein 5)
- TRIOBP (TRIO and F-actin binding protein)
- ZSCAN32 (zinc finger and SCAN domain containing 32)
- ANKRD42-DT (ANKRD42 divergent transcript)
- TMEM255A (transmembrane protein 255A)
- SLC39A6 (solute carrier family 39 member 6)
- KISS1R (KISS1 receptor)
- DGAT2L6 (diacylglycerol O-acyltransferase 2 like 6)
- ATXN7L2 (ataxin 7 like 2)
- IFT70B (intraflagellar transport 70B)
- FGF9 (fibroblast growth factor 9)
- WDR86 (WD repeat domain 86)
- MAP4K1 (mitogen-activated protein kinase kinase kinase kinase 1)
- DUSP15 (dual specificity phosphatase 15)
- KIF23 (kinesin family member 23)
- EVI5L (ecotropic viral integration site 5 like)
- CTSC (cathepsin C)
- SNPH (syntaphilin)
- ELMOD3 (ELMO domain containing 3)
- C2CD5 (C2 calcium dependent domain containing 5)
- CEP164 (centrosomal protein 164)
- WDR89 (WD repeat domain 89)
- GEMIN4 (gem nuclear organelle associated protein 4)
- GNB3 (G protein subunit beta 3)
- PRDX2 (peroxiredoxin 2)
- FADS2 (fatty acid desaturase 2)
- ADAMTS16 (ADAM metallopeptidase with thrombospondin type 1 motif 16)

Gene list: PABPC4L
poly(A) binding protein, cytoplasmic 4-like.  (NCBI Entrez Gene Database, 132430)
